Silenced gene: ZNF787
Species: Homo sapiens
Database: CM4AI KOLF21J CRISPRi Gene Perturbation Atlas, Harmonizome

Up-regulated genes (241):
ZIM2, SERINC4, APOC2, AQP1, FIBIN, ASIC4, CYP26B1, SLC15A1, PAX2, TSSK4, CLCA4, KLRG1, HAUS2, CTXND1, PRICKLE4, ANGPTL2, TRIM24, SDHAF3, MAGEA11, GALNT5, COX4I2, REN, TMEM9B, BCAM, GYPB,
SOX18, THEMIS, SLC22A13, LONRF2, MS4A4A, PRR35, CIMIP2C, TMEM130, HTR6, MFNG, NOL11, CDS1, MAGEB17, PKDREJ, LTK, KRT86, SFTA2, TMEM54, ICAM2, DEFB131B, GATA3, ANAPC10, FN1, SMIM10L2B, RERGL,
SLC6A13, LRIT3, XPNPEP2, CFAP141, TRADD, IL7R, SIGLEC11, PLEKHS1, ARSF, FITM1, RGS21, C1QTNF1, GBP3, UBB, IDO2, MANBA, MT4, PSMD8, D2HGDH, SPMIP9, TWF1, CHRM1, MAEL, KCNT1, ZNF534,
OR5A1, SPIB, TIE1, TXLNG, RTL9, NTAN1, ZAR1, PTTG1IP, ELAC1, NPPB, ZNF596, EPCIP, EFCAB3, ZACN, TBL1X, PTH2, DRC7, PCYOX1, DEFB106B, TBX1, POP5, RAD9B, DECR1, TNFRSF4, BPIFC,
LRRC72, KRTAP5-2, ARCN1, FGD2, TBX5, CDC50B, IKZF5, TRAPPC11, SP5, AQP8, WWOX, USP46, OR6B3, SURF6, CEACAM6, BEX1, CCL5, TRH, JKAMP, FCN1, CLEC4G, SIX2, PGAM4, TGM6, SMIM23,
RNH1, VSIG10L2, FKBP1C, ZPLD1, DRC11L, NMRAL1, TNFAIP1, DUXA, FETUB, TAS2R42, CHRNB3, ADGRG1, SPATS1, POU2AF2, ITFG1, CD74, SUPT20HL1, PANK1, LSAMP, CWC25, CIB3, C9orf50, DHRS7C, GJD2, ZNF648,
GPR37, GAGE2A, FABP4, KCNJ5, EPHB1, SETD1B, FBLL1, CRADD, PDE4D, ASB7, TSHZ1, TTLL8, MC5R, ZNF700, HRG, SERTM2, OR2D3, CAPS, ZKSCAN4, SLX1A, TMEM190, TAS2R60, AKR1C8, PROX2, POU2AF1,
HAS1, PRKAG3, PGLYRP2, TRPM5, ALDH7A1, MT1G, PCARE, UBQLNL, B3GNT8, PASD1, RDH13, SLC9C1, TSC2, AXIN2, IL2RG, CLIC3, FHIT, ISLR, PPP1R16B, MZB1, EML2, DSC1, TPPP, PRSS36, ERCC6L2,
IFITM1, ADAM2, P2RX6, IL33, IMMP2L, AMDHD1, STAT4, ARRDC5, TTN, AKR1B10, IGF2BP1, CTAGE15, DEFB124, WFIKKN2, GNG5B, CATSPERZ, TAS2R9, DCN, CBLN3, PERM1, ODAM, ASGR2, CPO, EDN2, CYP3A4,
DHRS3, SUPT4H1, WNT16, HRH2, ALOXE3, SLFN12L, HBZ, ATG101, GRM6, MT1H, MEI1, OIT3, SLC23A3, URAD, CCDC74A, OASL
